Organism: Homo sapiens
Source: Enrichr library LINCS L1000 Chem Pert
Set type: genes differentially expressed after treatment with a drug or compound
Resource: https://clue.io/

Up-regulated or higher (164):
FGL2, KRT19, CREB1, TTC3, ASPN, MUC16, PLA2G2A, FBLN1, VAV3, GNMT, FPR3, EGR3, NUAK1, GUK1, NUP210, BLNK, CXCL8, ACKR3, MYH10, HGF, KRAS, FAM171A1, RAB25, EIF5A, MXRA7,
PRKCI, FGFR3, IL1R1, ASS1, CTSV, COL11A1, CD2, HCAR3, ERBB4, ITM2C, SFRP4, CD52, ANK3, F13A1, CD84, ST6GALNAC5, CADM1, PLLP, RPL31, TYROBP, CHN2, REC8, LGMN, CLEC10A, PLBD1,
TUSC3, IL13RA2, SYNDIG1, PDE9A, CA11, DPT, SLC6A8, GNLY, CLCA1, EPB41L4B, ASRGL1, KIF5C, PTGDS, RARRES2, VTCN1, PSMF1, ABCC4, TSPAN7, DENND1B, IDO1, GPM6A, ALDH5A1, MXRA5, FABP4, G0S2,
TWIST1, ENC1, CYP2J2, CLEC7A, SERPINF1, CD9, KRT8, SCNN1A, SLC39A8, FOLR1, AQP1, SH2D1A, RBP4, FAS, EGFL6, HLA-DPA1, C7, F11R, MFAP5, ME1, FOS, PBLD, EPHX1, CDH1, CAMP,
WFDC2, ALOX5, FOLH1, GPX3, SH3GL3, ITGAV, AMFR, GUCY1A1, FCGR3B, GNAI1, SELENOP, PRKAR2B, NQO2, FYB1, MBP, OLR1, ANXA4, EGR2, CD4, CFD, GALNT6, SPON1, P2RY14, TMSB15A, COLEC11,
P4HA1, NR4A1, PDE1A, ADH5, IDS, HS2ST1, ANXA11, NMU, GFOD1, LTBP1, IL7R, EGR1, DSP, EXPH5, SST, PLEKHB1, FRY, PTGS2, MAOA, HOXD1, NR4A2, SYNGR2, MAN2A1, ZNF331, SLC38A1,
CXADR, FGFR2, CPE, FST, LOC100505650, RBP1, GPNMB, FOSB, PARP8, CILP, XIST, IL1B, IFITM1, GUCY1B1

Down-regulated or lower (86):
FZD7, PSMG1, FOSL1, TCN1, SLC16A3, UNG, MIA, TXLNA, CDKN2A, PDGFA, CRK, BLCAP, IGHD, KANK1, DNAJB1, HSPA8, TFF1, YWHAE, MACF1, IGKC, TIPARP, TGFBR2, PIK3R1, DUSP5, GUSBP11,
HMOX1, EIF2S2, IGLJ3, RAE1, YTHDF1, PEX11A, KRT15, MYBPC1, IGHM, PCNA, MAPKAPK2, XBP1, RASA1, VGLL4, LAMA3, RFTN1, ANXA1, CDC42EP4, PTX3, BLVRA, USP22, VCP, HNRNPA1, WASHC4, IGKV1-5,
CDC20, PLK1, PHLDA1, GLOD4, DDX39A, SRGN, MMP7, TPX2, TXNRD1, MSMB, MYO10, HOXC6, PLIN2, NEB, BTG1, CEBPB, CLTA, TBC1D4, SCAND1, PRKCA, POU2AF1, EPS8, RPS4Y1, ADAMTS5, DDIT4,
ZIC1, GPATCH8, IGKV4-1, PSMB8, TIMM9, MARCKSL1, TM4SF1, CD44, KEAP1, MKNK2, UBE2C

Gene set: LJP006 HS578T 24H-alvocidib-10
